Organism: Homo sapiens
Source: Harmonizome dataset LINCS L1000 CMAP Chemical Perturbation Consensus Signatures
Set type: small molecule perturbation
Association: gene-small molecule associations by differential expression of gene following small molecule perturbation
Measurement: gene expression by L1000 assay

Increased expression (231):
OBSL1, PLXNA3, UPK1B, CEP68, OR7E14P, PGAP1, TCF3, MIEF1, CHST3, ZMYM3, CES1, RPL41, C2orf68, RPL31, CHPF2, ITSN1, MDN1, TSPYL4, TYRO3, GSTM2, EXOC2, PWP2, HERC2, TRAM2, RPS23,
EVL, RRP1B, ALDH18A1, CYFIP1, METTL13, RPLP0, SLC16A5, RPS15, YIF1B, PCDHA5, RPL23A, PIGZ, CFL1, STX16, TNPO2, SEPTIN11, SCMH1, COG4, APOL1, NEIL1, SOX4, PHKB, UNC119B, TDP1, OR7A10,
FAM222B, MYO5C, SPHK2, BLMH, SMAD6, SETD1A, ANAPC1, WDR77, TCFL5, TRPC4AP, BICRA, LRFN3, LRP1, CDC42BPB, SGSM2, REC8, TP53I3, MAN2C1, MC1R, SENP3, ATP5F1A, DPP3, RPL7A, INF2, SYNRG,
CTIF, EPB41L1, PBX2P1, UNC119, FKBP10, PLEKHA6, CFAP298, RPL30, PSKH1, ABCF2, DIDO1, GTF2I, SEPTIN8, RAPGEFL1, ORC2, ABI2, JADE2, SRPK1, SKI, MSL1, CTDSP2, STEAP3, MAVS, PSMB5, CPSF1,
SLC35C1, RUFY1, CTPS2, NIN, MEX3D, ARHGEF11, ATF7IP2, TRAPPC12, RTF1, PLCD1, EHMT2, NCKIPSD, CLK2, LIPE, PLCL2, PRMT2, EPS8L2, ME3, ELAVL1, TRAPPC10, KLF3-AS1, DRD4, MTMR1, OGFOD2, GLI1,
RPS18, MCCC1, ARHGEF18, KDELR3, IQCE, CAPRIN1, BTN3A3, MOB1A, RPS4X, TTC3, AGBL2, ZBED5, FAM124B, EHBP1, FEZ2, PIAS3, SON, EFCAB14, ALDH3B1, OTOF, ZNF767P, PPIEL, ZBTB7B, RPS13, IVNS1ABP,
PLCG1, RPS11, R3HDM1, PLXNB1, CAMKMT, SNRNP70, CLEC16A, SLC29A1, CLN3, MEN1, CENPB, ALMS1, GEMIN4, XPC, SLC30A9, PDCD11, FOXC1, BCLAF1, ANKRD26, CYB5R2, TEX261, PPP2R1B, SLC19A1, PPP1R1A, GSTM1,
PACS1, CNMD, SH2D2A, GPR161, PAX9, NLRX1, ZNF672, ECPAS, GCGR, SLC9D1, AGPAT3, TIA1, TAF6L, ATAT1, SETD4, AGK, RNF31, DYRK1B, NLRP2, YLPM1, ENTREP3, CS, SPTBN2, ZNF609, HNRNPUL1,
SIK2, WNT4, DDX46, LY75, NCOA1, DGLUCY, SYNE2, HOOK2, EYA2, RRP1, CTF1, FHIP2B, U2SURP, GPR173, LMO1, CTPS1, RNF121, BACE1, ANXA11, TMEM231, PLCB2, DHDDS, HP, IDUA, ERCC3,
EPB41L4B, FOXJ2, RPL39, TNFAIP1, ALPP, RPL4

Decreased expression (158):
MMP1, PCP4, SPARCL1, FAM76A, ZMAT5, GEM, IFI6, UQCR11, NUP58, CNR2, UPP1, KCNE4, ATG10, COX6A1, MMP3, IRF9, IL24, SSR2, SPINK4, ATOX1, ZNF140, LIPG, USPL1, CASQ2, SLC34A1,
H2BC12, CHAC1, PTTG1, FGL2, GRM6, SH2D3C, RAB8B, PTPRK, ARG2, S100A14, SLC2A2, MMP27, MRPS15, TRPV5, PPP1R15A, LYRM4, JCHAIN, FOXF1, UQCR10, POLR1D, ATP5ME, FOS, LST1, TRIB3, HLA-F-AS1,
NMU, ZNF345, DCHS1, PLAC1, CNGB3, ITGA1, RGS5, RAPGEF4, BIRC2, EIF1, OR7E24, CASP1, IL1B, CXCL14, CCR4, CD3D, SUPT4H1, LINC00588, ECI1, SMPX, PHGDH, EIF3H, SMPDL3A, LAMC3, ATF3,
IFRD1, CD320, CADM3, CCL20, PACC1, PEF1, PCSK2, NRAP, ASNS, PPEF1, IL33R, NGFR, IL11, CBLIF, ASMTL, RBX1, DNAJB14, ZNF410, RPA3, SLC45A2, SAP18, DUOX2, GSK3B, MCAM, SUPV3L1,
KRT34, FLRT3, YRDC, NRIP3, UFM1, CHPT1, PLAT, MAP3K20, REG1A, COL6A3, CLCN5, ITGA2, SLC17A3, GPN3, PTGS2, KRT84, HGF, SNRPF, SCGB1D1, RANBP17, TMEM38B, TSPO2, FN1, TMCO1, CCDC59,
TRPC3, GZMM, SYNM, HBP1, PRR15L, MACO1, CD79A, PCDH12, PRKAB2, P2RX7, NLGN1, ACSL4, RTN2, CYP17A1, COX6B1, MMP10, MICAL1, IL1A, ABI3BP, SPINK2, BSDC1, MTHFR, NME6, ABL2, EMC3,
NFIL3, PYGM, ATP6V1D, CSN3, PTRH2, PROX1, CEP15, FBN2

Gene list: BRD-K07485506
